# LJP005 MCF10A 3H-trametinib-0.12

Organism: Homo sapiens
Source: Enrichr library LINCS L1000 Chem Pert
Set type: genes differentially expressed after treatment with a drug or compound
Resource: https://clue.io/

Up-regulated or higher (45):
TRAK2, CD163, ENO2, RARRES1, GLUL, RGS2, RANBP9, SMAD1, C1QB, LIMCH1, GNA11, SLC11A2, CYP1B1, GCLC, MAGEA3, PYCR1, TMOD1, LAPTM4B, FTH1, ITM2A, CHPT1, SYNGR3, PBX1, KRT13, PCDH9,
CDC42, KRT16, CYP4B1, RGS1, DUSP1, TLE1, SERPINB3, YBX3, C1QA, MAGEA6, CHI3L2, S100A7, H1-2, FGFR3, HLA-DMA, TFRC, MAOA, PRAME, GPX3, COL3A1

Down-regulated or lower (85):
THBS1, P2RX5, CCN1, BTG2, AOX1, CD36, SCGB2A1, DPYSL2, SFRP1, EREG, MT1H, SCG5, CCND1, MFAP5, ATM, MAFF, MT1E, TCF7L2, CRABP1, FHL1, SLC38A1, MYLK, LGALS4, ZFP36L2, NT5E,
CDC20, PHLDA2, FSCN1, MT2A, AMIGO2, IER2, SDC1, HMGA2, CLC, TNFAIP6, LTF, CCN2, DUSP4, VCAN, EGR3, MT1F, FOSL1, IGFBP7, MCL1, EIF5A, IER3, LAMP5, MYC, SLC20A1, POSTN,
SOX9, IFITM3, DKK3, SPRY2, MT1X, ADGRG2, DUSP6, PHLDA1, RARRES2, MMP7, CEP15, EGR1, CLU, SUPV3L1, ITGA6, RNH1, GREM1, SEMA3C, RPIA, EGR2, DUSP5, ELANE, STX1A, HPCAL1, PLPBP,
SERPINA1, SEL1L3, CXCL14, G0S2, PPIF, HBEGF, CADM1, CASP1, TSPAN8, ACD
